# Foxc1 Deficiency Undifferentiated Keratinocytes GSE76647 1

Organism: Homo sapiens
Source: Enrichr library RNAseq Automatic GEO Signatures Human
Set type: genes differentially expressed between conditions of a GEO RNA-seq study

Up-regulated or higher (250):
AACS, AARS2, ABCA3, ABTB3, AC007325.2, ACSS1, AFMID, AK8, ALDH3A1, AMACR, ANGPTL4, APEX1, ARIH2OS, ARL14EP, ARPC4-TTLL3, ARRDC3, ATP6AP1L, ATP6V1E2, ATP9A, B4GALNT2, BACC1, BAMBI, BCL11A, BMAL2, BTBD8,
BTG3, C10orf55, C1R, C1S, C2orf68, CCL5, CD40, CDKN2B, CEP15, CFB, CH17-478G19.2, CHCHD10, CKB, CKMT1B, CLCN4, COL27A1, COMTD1, COX19, CPT1A, CPT2, CRYL1, CSF1, CSNK1A1, CTA-963H5.5, CTSO,
CXCL10, CXCL2, CYB561A3, DALRD3, DAPL1, DDR1, DDX28, DNAI3, DPH6, EEF1A1P13, EHBP1L1, EIF2D, ELAC1, ENTREP1, EPPK1, EPSTI1, ESPN, EXOSC1, FAAH, FAAP20, FAM161B, FARP1, FBL, FCRLB, FKTN,
FOS, FXYD3, GAA, GAMT, GATD3, GBP2, GGACT, GGT1, GJB2, GMDS, GTF2H2B, HCAR3, HIBADH, HOXD8, HSPE1-MOB4, HYAL3, IDH2, IER5L, IFIH1, IFNGR1, IFNGR2, IGF1R, IKBKE, IKBKGP1, IQCB1,
IRAK1BP1, IRF1, IRF6, IRX3, ITM2B, JMJD7, KCTD18, KLHDC8B, KREMEN1, KRT6C, LACC1, LAGE3, LDAF1, LIAT1, LINC00674, LRRC49, LTB4R, LTB4R2, LYN, LYRM9, MAFB, MAPK11, MGAT4B, MITD1, MMP28,
MPPE1, MTCP1, MVP, MYC, NAGK, NAMPT, NAMPTP1, NAPRT, NEDD9, NEK11, NFKB1, NFKB2, NOD2, NUDT7, NUP85, OPLAH, P2RY1, PAPLN, PAXX, PCP4L1, PEX12, PIK3IP1, PLAU, PLEKHF2, PLGRKT,
PMAIP1, PMS2P10, PMS2P5, PNRC1, POLR1H, POLR3C, PPP1R3B, PRKCE, PRKN, QRICH2, RAB40C, RALB, RAP2B, RELB, RHBDF2, RHCG, RIOK3, RNF14, RNF144A, RNF207, RORC, RP11-566K11.2, RP11-977G19.10, RPGRIP1L, RPL26L1,
RPP25L, RPS4XP22, RPSAP14, RUNX2, SAA1, SDR39U1, SEC22A, SEMA6D, SH3BP2, SLC39A11, SLC47A2, SMDT1, SNHG28, SOCS3, SOD2, SPMIP8, SRC, SRD5A1, SRSF3, SRSF8, SSPN, ST20-MTHFS, STAT5A, STOML1, STON2,
SYK, SYNGR2, TAF7, TAPBPL, TASP1, TBL1X, TENT5B, THAP6, TIGD6, TLCD1, TMEM165, TMEM219, TMEM265, TNFAIP8, TNFSF10, TP53, TPRXL, TRAK1, TRIM21, TRIM66, TRIM69, TRMT10B, TTC27, TXNL4B, TYMP,
VAMP5, XAF1, ZC3H12A, ZC3H12C, ZDHHC14, ZFHX3, ZFP3, ZNF140, ZNF202, ZNF223, ZNF226, ZNF287, ZNF311, ZNF326, ZNF334, ZNF404, ZNF473, ZNF501, ZNF517, ZNF641, ZNF658B, ZNF763, ZNF785, ZNFX1, ZSWIM9

Down-regulated or lower (250):
GNE, HACD3, GIPR, TIMELESS, TPI1, CCNE1, PLA2G4B, FBXO27, LRCH4, KIFC1, CORO6, ZFYVE26, TMEM38A, PRMT8, SIRT1, PI4K2A, LHFPL6, TCEAL3, SRGAP2B, CDC45, LMTK3, CAMSAP3, SP6, BCAT1, QSOX1,
TMEM200B, SLC30A6, H2BC21, FLG2, TAF5, BDH1, NOMO3, CHRNB1, DPYSL2, ISYNA1, CCNG2, SNRPA1, FOXC1, PFKP, SMS, TBKBP1, NOG, PTTG1, SACK1E, MRPS6, TCF7L1, SPTSSB, CSNK2A2, SLC6A8, TMEM218,
RELL2, RP11-989E6.13, ARL4C, SH3TC1, PLOD2, KIF17, ETV5, SDR9C7, TGM3, SLC31A1, PCGF2, IGF2, ARC, SDK1, RILPL1, HDX, KIAA0513, GCNT4, PODXL, SC5D, HCAR2, BNIP3, PPT2, SHCBP1, NIPAL3,
SFRP1, CALML5, CAB39L, GABRP, RP11-574K11.31, NEU1, DLX3, RFX5, FOXM1, AMIGO2, ANKRD42, ATXN3, ZNF662, TBC1D1, MSANTD3, SLC6A2, NEFM, EGFL8, SLC7A8, PDXDC1, HRNR, RORA, LY6K, CXXC1, PIM2,
PITRM1, STYK1, MRGBP, VASN, TTYH3, ELOVL1, AMPD2, ZSCAN4, TSPAN1, AOX1, SLC2A13, NRDC, OSTM1, SETD1A, PNLIPRP3, NPR2, FN1, PAQR5, LRRK1, BORCS6, RASA4CP, ENO2, MXD1, PFKFB4, NXPH4,
SLC6A6, HSPA1A, PGM2L1, NCAPG2, DCAF5, GFPT2, BRPF3, SUV39H2, RECK, C12orf75, CLN8, SLC30A1, ABCG1, COXFA4L2, C1orf226, GNRHR2P1, SKA2, PDXDC2P, MACO1, CH507-9B2.1, MOSPD2, PSORS1C2, LIN54, KRT19P1, SLC9A5,
RAB43, TROAP, HHLA1, MPV17L, ARHGEF40, HSD17B12, PGBD3, FSTL1, C12orf56, SPRY2, CCNJL, SLC20A1, STX3, TSHZ3, NACAD, NETO2, FCHO1, SLAMF7, KIAA1958, FLNC, PLCG1, JMJD7-PLA2G4B, GRHL3, KIF7, RDH11,
BCL6, TIMM50, FIRRM, E2F1, CBX1, GAN, SPC25, RNF222, SPRED2, SMPDL3B, PHTF2, SLC35E2A, PKM, FGFR4, SMG1P1, OSBPL10, VSIG10L, STK10, DNAJB5, ADAMTSL5, P4HA1, GRIP2, CTC-518B2.8, SLC60A2, CTD-2021K4.1,
MAFG, HEXB, LETM2, BPIFC, AUNIP, IVD, ITGA5, ASPRV1, TMEM97, ZBTB7C, ENTPD1, CLCN3, PXDN, EMP3, NAA16, ATOSB, AKAP8, LIPN, ABHD17B, ADGRF2P, ERCC2, NPIPA8, NUSAP1, KRT81, INSIG1,
EPN3, SPAG5, ABHD5, AURKA, MAPRE3, IKBIP, GPR155, PAK4, RTTN, PPME1, SLC36A4, SLC44A3-AS1, WNT5A, SERPINA12, TNFSF9, ARG1, DHX16, CYTH3, RGS2, BUB1B, PTHLH, CCNA2, HELLS, CUEDC1, ALCAM

Study: GSE76647
